Gene set: BRD-K05396879_15-delta prostaglandin J2_PC3_24.0_h_10.0_um
Species: Homo sapiens
Database: Harmonizome dataset LINCS L1000 CMAP Signatures of Differentially Expressed Genes for Small Molecules
Set type: small molecule perturbation
Association: gene-small molecule associations by differential expression of gene following small molecule perturbation
Measurement: gene expression by L1000 assay

Increased expression (60):
SPRR1A, HSPA4L, RBM47, ADGRG2, DUSP14, EPB41L3, ATP6V1D, MIR22HG, SPRR2B, ME1, S100A9, UCHL1, ECM1, RAB9A, MLLT11, IFRD1, AKR1C3, MAFB, RRAGD, CYP26B1, CTH, HSPA2, CFD, GCLM, HSPA1A,
SERINC5, AKR1C1, SPRR1B, PMAIP1, S100A7, HMOX1, GADD45B, CHORDC1, MAP1LC3B, PIR, ZFP36, GCLC, HSPH1, CYP1B1, RHCG, SLC7A11, TXNRD1, SFN, TUBB2A, CITED2, GADD45A, CLU, KYNU, CRCT1, ATF3,
AKR1B10, TXN, DDIT4, DNAJB1, LYPD3, NPC1, AKR1C2, CDKN1A, GLA, GPR137B

Decreased expression (46):
1060P11.3 ANO1 BCL2A1 CCDC85B CCNB2 CCND1 CD200 CRIP2 CTSH DUSP4 DUSP6 ESR1 GABRP IL1B ITGA3 KRT19 LAMA3 LAMC2 LGALS1 LIPA MLPH NIPSNAP1 NIPSNAP2 NT5E PBX1
PLCB1 PLK1 POSTN PSMB8 PSMB9 RAMP1 RGS2 RNASE4 SDC4 SERPINA1 SLC16A3 SLC2A10 SOX4 SPARC SPDEF SULF1 TACSTD2 TGM2 TMX4 TNC VCAN
